Phlorizin
Homo sapiens, Enrichr library LINCS L1000 Chem Pert Consensus Sigs

Set type: genes differentially expressed after treatment with a drug or compound
Resource: https://maayanlab.cloud/sigcom-lincs/#/Download

Up-regulated or higher (244):
A2M, ABCG1, ADAT1, ADH1B, ADIRF, AGTR1, ALDH1A2, ALOX5, ANKMY2, ANXA1, AQP3, AREG, ARNT2, ATF5, ATOX1, ATP11B, AUTS2, BACH2, BET1, C3, CACNA1D, CADM1, CAMK2N1, CBFA2T3, CCL2,
CCN1, CCNA1, CD3D, CDH10, CDK2AP2, CHI3L2, CHMP6, CHN1, CLCN3, CLU, COCH, COG4, COG7, COL18A1, COLGALT2, CP, CPM, CST3, CST7, CTSZ, CXADR, CXCL13, CXCL14, CYBRD1, CYP26B1,
DAB2, DCLRE1C, DCP2, DENND2D, DHCR24, DHRS11, DHRS2, DHTKD1, DLG5, DOCK9, DPY19L1, DSP, ECM1, EEF1A2, EIF1AY, EVL, FAM3C, FEZ2, FGFR3, FGFR4, FOS, FRAT1, FUS, FZD1, GALNT10,
GALNT6, GATA3, GLUL, GPATCH8, GPR18, GPRC5A, GPX3, GRIA2, GRK5, GSTZ1, HBZ, HERPUD1, HEY1, HLA-DPA1, HLA-DQA1, HLA-DRA, HLTF, HNRNPH3, HOMER2, HSBP1, HTATIP2, IER2, IGFBP2, IGFBP5, ING3,
IRX5, JUP, KCNJ16, KIF20A, KIF3B, KLHDC4, KLK3, KLRC3, KLRK1, KRT10, KRT15, KRT23, KRT5, KRT6A, LEF1, LHFPL6, LMNB1, LRIG1, LRRFIP1, LRRN3, LUM, LYRM2, MAP3K5, MARCKSL1, MARF1,
MBOAT7, MCM5, MCOLN1, MEA1, MEPCE, MET, METRN, MMP9, MRPL40, MS4A4A, NBPF10, NETO2, NKX3-1, NME4, NPM1, NPTX2, NRP1, NTRK2, NTS, NUSAP1, OXTR, PAMR1, PCDH9, PCMTD2, PDIA3,
PDLIM1, PEX12, PGAM1, PHLPP1, PI3, PIGP, PIP4K2A, PLEKHA5, PLK1, PLPP1, PODXL, POSTN, PPOX, PRAME, PRELID3B, PRKAR2B, PROM1, PRR7, PSMF1, PTCH1, PTER, PTK2, PTN, PURA, RBM15B,
RBM34, REEP5, RGCC, RNASE6, RND3, RNF167, RPA2, RPL14, RPL36, RPL39L, RPP38, RPS4Y1, RXYLT1, S100A10, S100A2, S100A7, SALL1, SAT1, SCGB1D2, SCGB2A1, SCGB2A2, SCN3A, SDF2L1, SERPINA1, SFN,
SFTPA2, SH3BGRL, SIRT3, SLC26A2, SLPI, SPARC, SPARCL1, SPRED2, SPRR1B, SPRR3, SSR4, STK39, SYK, TACSTD2, TADA3, TAF10, TAF7, TAL1, TCFL5, TCIM, TIMM17B, TIMM22, TIMP1, TLE1, TMED9,
TNC, TNFRSF11B, TOX, TPBG, TRIB2, TRIM29, TRPS1, TSC22D1, TSPAN4, VEGFA, WEE1, WIF1, XBP1, YTHDF1, ZIC1, ZNF107, ZNF395, ZSCAN16, ZSCAN31

Down-regulated or lower (246):
EPPK1, CILP, MEST, MOSPD1, TRIB3, ALDH1B1, NFATC3, SSBP2, WDTC1, GNA11, KIF5C, MT1E, RCAN2, ASS1, STOML2, BEX3, SIK1, MYLK, LIMS1, S100P, PUDP, MCL1, CNN1, DAPK1, BHMT2,
GPC3, UQCRH, ISOC1, NREP, INPP1, DPYSL2, EXT1, BIN1, BAD, CHP1, TNFRSF10B, PTGDS, ADI1, DIPK1A, CXCL8, ATXN1, MBP, SERPINA7, PPIF, ACKR3, SULT1C2, SCNN1A, RBFOX1, RBP4, FBXO21,
TGFBI, CD36, AKR1B10, FABP4, RTN3, LGALS4, ADCY9, AGR2, AKR1C1, ITGA7, KLHL21, PEG3, FAM13A, SPINK1, ATP6V1D, PCP4, KAZN, TYMP, RAPGEF5, ADGRG2, CIAPIN1, DSG2, PLAC8, EMX2, ETHE1,
CRYAB, XPO7, IL11RA, CDC27, ZHX2, BEX1, PFKM, FBXO9, MYL9, PEG10, SIRPA, TNS1, LSP1, DUSP1, SHISAL1, PXMP2, SUPV3L1, CCR2, IFI44L, MSRB1, HOXC10, CCN5, TSPAN8, SERPINF1, LGALS3BP,
REC8, CLDN5, UGT2B17, MUC4, TTR, SPP1, ZNF423, GSR, EXOSC4, FGA, LAMB1, HMOX1, RIMS3, CFTR, CD4, CALCA, FABP1, AOPEP, MGST2, AKR1C2, NXN, SFRP4, MFAP5, HSPH1, CFD,
CEBPZ, CCL20, DUOX2, PYCARD, CHRDL1, SYT1, SLC16A1, CTSG, GPX2, ELANE, ARMCX1, SGCE, PRUNE2, CLIP2, PLEKHM1, FKBP1B, COX8A, ISCU, TUBA4A, GATM, OLFM4, RARRES2, NSG1, CCN6, RTN2,
OLFML2A, KLF6, ABCC5, MX2, DCLK1, ITGAE, ISCA1, FGB, PAWR, IDE, L1TD1, RAB21, TACC2, CEACAM7, PTGIS, FLRT3, KDELR3, DACT1, DES, CKB, PIR, DDX3X, FNBP1, PRDX2, GSTA1,
IL32, LPAR6, SFRP1, AMDHD2, ETFA, KIAA0930, MAN1A1, HACD3, AFP, TOX3, COX7A1, MYO1E, TJP2, SST, LITAF, MX1, GAS1, APOA1, MT1X, LPCAT4, CTNND1, ADGRL2, SCG5, FADS2, MAPKAPK2,
TES, GAS6, ZMYM2, GAL, ANK2, GSTP1, SOD3, NSF, RAB23, PENK, NEFM, PTPRK, FUT8, FABP5, CRABP2, THY1, ACSS3, LMCD1, ISG15, GREM1, IFI44, F2RL1, YAP1, MAGED1, SNX7,
SERPINE2, IFI6, MAPK6, DGLUCY, AKR1C3, ITGA6, WASL, ALDH2, TFRC, OSBPL10, CA2, HOXC6, STK10, ATP2A3, TMEM123, CSRP1, PYGL, PPARG, EIF2S3, IDH3A, CHFR
